Organism: Homo sapiens
Source: Enrichr library LINCS L1000 Chem Pert
Set type: genes differentially expressed after treatment with a drug or compound
Resource: https://clue.io/

Up-regulated or higher (67):
- SOX11 (SRY-box transcription factor 11)
- HNRNPL (heterogeneous nuclear ribonucleoprotein L)
- ZNF586 (zinc finger protein 586)
- AQP1 (aquaporin 1 (Colton blood group))
- ZC3H7B (zinc finger CCCH-type containing 7B)
- FHL2 (four and a half LIM domains 2)
- HEBP1 (heme binding protein 1)
- ATP5F1D (ATP synthase F1 subunit delta)
- ZNHIT3 (zinc finger HIT-type containing 3)
- HLTF (helicase like transcription factor)
- PPARG (peroxisome proliferator activated receptor gamma)
- DPYD (dihydropyrimidine dehydrogenase)
- DECR2 (2,4-dienoyl-CoA reductase 2)
- WDR7 (WD repeat domain 7)
- AKR1B1 (aldo-keto reductase family 1 member B)
- DSP (desmoplakin)
- CHPF2 (chondroitin polymerizing factor 2)
- SH3BP5 (SH3 domain binding protein 5)
- PLEKHH3 (pleckstrin homology, MyTH4 and FERM domain containing H3)
- HAVCR1 (hepatitis A virus cellular receptor 1)
- AP1M2 (adaptor related protein complex 1 subunit mu 2)
- TIAM1 (TIAM Rac1 associated GEF 1)
- AK2 (adenylate kinase 2)
- AURKA (aurora kinase A)
- CD6 (CD6 molecule)
- F7 (coagulation factor VII)
- ADH5 (alcohol dehydrogenase 5 (class III), chi polypeptide)
- PHGDH (phosphoglycerate dehydrogenase)
- ATRAID (all-trans retinoic acid induced differentiation factor)
- CD22 (CD22 molecule)
- APBB2 (amyloid beta precursor protein binding family B member 2)
- ATP12A (ATPase H+/K+ transporting non-gastric alpha2 subunit)
- SLC5A6 (solute carrier family 5 member 6)
- HNRNPAB (heterogeneous nuclear ribonucleoprotein A/B)
- CEP72 (centrosomal protein 72)
- BAHCC1 (BAH domain and coiled-coil containing 1)
- EPHA3 (EPH receptor A3)
- FAM184A (family with sequence similarity 184 member A)
- ETHE1 (ETHE1 persulfide dioxygenase)
- NABP1 (nucleic acid binding protein 1)
- SLC35F2 (solute carrier family 35 member F2)
- BATF (basic leucine zipper ATF-like transcription factor)
- BLVRB (biliverdin reductase B)
- NOP14-AS1 (NOP14 antisense RNA 1)
- RNH1 (ribonuclease/angiogenin inhibitor 1)
- CHD8 (chromodomain helicase DNA binding protein 8)
- CENPS (centromere protein S)
- ANXA11 (annexin A11)
- RELB (RELB proto-oncogene, NF-kB subunit)
- NUSAP1 (nucleolar and spindle associated protein 1)
- FAM120A (family with sequence similarity 120 member A)
- ACTB (actin beta)
- PRSS23 (serine protease 23)
- CNPY2 (canopy FGF signaling regulator 2)
- SPAG7 (sperm associated antigen 7)
- HCG4 (HLA complex group 4)
- LMO4 (LIM domain only 4)
- ASRGL1 (asparaginase and isoaspartyl peptidase 1)
- DKK3 (dickkopf Wnt signaling pathway inhibitor 3)
- ACOX3 (acyl-CoA oxidase 3, pristanoyl)
- RNMT (RNA guanine-7 methyltransferase)
- C5 (complement C5)
- CCR9 (C-C motif chemokine receptor 9)
- ATP2B1 (ATPase plasma membrane Ca2+ transporting 1)
- ITGB3BP (integrin subunit beta 3 binding protein)
- PLCE1 (phospholipase C epsilon 1)
- ITGB4 (integrin subunit beta 4)

Down-regulated or lower (55):
CD81, GNG5, COX7A2, ACTL7A, IPO9, DDB2, AMELY, ERC2-IT1, SPEN, KLHL22, OR10J1, HMMR, DNASE2, DCP1A, RASA1, DDX47, BMAL1, BCAT2, CLN3, EPRS1, CREB1, GRM4, CCKAR, ZNF83, BAZ2A,
HESX1, ASB4, COPS8, RRN3, ABCC5, CRB1, EID1, LAMC3, CTNND1, C6orf62, MELK, DNAJB5, BIRC3, KAZN, DLK2, ITGB4, DDX27, ANKRD2, PSMA2, ICAM3, H2AC11, ITCH, ANK1, NFIB, ATP5PD,
CDK10, PSME2, GDF3, CRBN, NRSN2

Gene set: CPC015 HEPG2 6H-vinblastine sulfate-10.0
